mecamylamine-3525
Homo sapiens, Harmonizome dataset CMAP Signatures of Differentially Expressed Genes for Small Molecules

Set type: small molecule perturbation
Association: gene-small molecule associations by differential expression of gene following small molecule perturbation
Measurement: gene expression by microarray

Increased expression (96):
ACP3, ADAM22, AKAP8L, AKT3, ALS2CL, ARHGEF38, ARVCF, ATP1A3, ATP6V0A2, B9D1, BLTP1, CACNA1D, CAVIN1, CD83, CDH8, COMMD4, CRYBG2, CTIF, CTRL, CTSZ, DDR1-DT, DYM, DYSF, EML2, EPHB2,
ERO1B, EXTL3, FAABTP, FKBP10, FYB1, GABBR2, GBP1, GM2A, GNPTAB, GPR135, GSPT1, ICA1, IFT27, IGLJ3, IL1RAPL2, IL24, IL6, KCNA5, KCNAB3, KCNJ8, LILRB3, MACF1, MAN1A2, MET, MIER2,
MSMB, NCAPH2, NCOA2, NEUROD1, NF2, NFATC1, NFATC4, NLGN1, NME5, NOP16, NPM3, NRF1, NSD3, PAK4, PARD6B, PCDHB3, PCDHGA10, PIP5K1B, PLAAT4, PLK3, PRKG2, PTPN11, RAB6B, RPS3A, RUFY3,
SAMD9, SARM1, SCAND2P, SERGEF, SERPINB13, SIGLEC8, SLC14A1, SLC25A37, SLC7A9, SNTA1, SP100, SPTBN1, STAB2, SVIL, TAF4B, TEX15, TNFSF10, TRD, WDR1, ZEB1, ZNF440

Decreased expression (97):
ALPK1, AP1B1, ASAP1-IT1, ATP6V0A4, BMP4, C10orf95, C19orf73, CA11, CAMTA1, CAPN15, CCDC186, CCP110, CD302, CDK5RAP2, CEP170B, CHST10, CLN6, CNGB3, CORT, CRELD1, CYP4B1, DEAF1, DGCR11, DVL1, EEF2KMT,
ENO2, ERCC4, FAAH, FAM169A, GALK1, GCHFR, GEMIN8, GINS4, GIT1, GUSBP3, H2BC17, HOXC8, IFT70A, INPP1, ITGA3, KIAA0894, KIF13B, KLF2, KRT8P12, LARP6, LMNB2, LZTR1, MAGEA6, MBTD1, METTL25B,
MGC12488, MICAL3, NBEAL2, NPIPB15, NPTX1, OTUB2, PACS1, PARP16, PGPEP1, PLEKHA6, PRRG2, PTDSS2, PTK6, PTPRE, PYCR3, RAD54L2, RIBC2, RUSC2, SLC12A8, SLC16A2, SLC35F5, STARD5, STON1, STX1A, SUZ12P1,
TAOK1, TCP10L3, TENT5C, TFAP4, TMEM184B, TMEM53, TNFSF9, TRIM25, TSSC4, UAP1L1, UBQLN4, VPS37B, XAB2, XRCC2, XRCC3, ZBED1, ZC3H3, ZMAT5, ZNF573, ZNF606, ZNF652, ZNF747
